CPC004 HCC515 24H-mitomycin c-10.0
Homo sapiens, Enrichr library LINCS L1000 Chem Pert

Set type: genes differentially expressed after treatment with a drug or compound
Resource: https://clue.io/

Up-regulated or higher (130):
- AASS (aminoadipate-semialdehyde synthase)
- ADCYAP1 (adenylate cyclase activating polypeptide 1)
- AFF1 (ALF transcription elongation factor 1)
- AHCYL2 (adenosylhomocysteinase like 2)
- ALDH1L1 (aldehyde dehydrogenase 1 family member L1)
- ALOX5AP (arachidonate 5-lipoxygenase activating protein)
- ANP32A (acidic nuclear phosphoprotein 32 family member A)
- AP2S1 (adaptor related protein complex 2 subunit sigma 1)
- APMAP (adipocyte plasma membrane associated protein)
- APOE (apolipoprotein E)
- AQP4 (aquaporin 4)
- ARHGAP28 (Rho GTPase activating protein 28)
- ARHGEF3 (Rho guanine nucleotide exchange factor 3)
- ARL2BP (ARF like GTPase 2 binding protein)
- ASRGL1 (asparaginase and isoaspartyl peptidase 1)
- ATP6V0E1 (ATPase H+ transporting V0 subunit e1)
- ATXN2L (ataxin 2 like)
- BAP1 (BRCA1 associated deubiquitinase 1)
- BIN3 (bridging integrator 3)
- BMP2 (bone morphogenetic protein 2)
- BTF3P11 (basic transcription factor 3 pseudogene 11)
- BTN2A2 (butyrophilin subfamily 2 member A2)
- CACNA1B (calcium voltage-gated channel subunit alpha1 B)
- CACNA1D (calcium voltage-gated channel subunit alpha1 D)
- CALD1 (caldesmon 1)
- CALM3 (calmodulin 3)
- CAMK2B (calcium/calmodulin dependent protein kinase II beta)
- CASP10 (caspase 10)
- CAV2 (caveolin 2)
- CAV3 (caveolin 3)
- CCDC30 (coiled-coil domain containing 30)
- CCKBR (cholecystokinin B receptor)
- CCL25 (C-C motif chemokine ligand 25)
- CCNA2 (cyclin A2)
- CCR9 (C-C motif chemokine receptor 9)
- CDC14B (cell division cycle 14B)
- CDS2 (CDP-diacylglycerol synthase 2)
- CEP164 (centrosomal protein 164)
- CFH (complement factor H)
- CNOT1 (CCR4-NOT transcription complex subunit 1)
- CNPPD1 (cyclin Pas1/PHO80 domain containing 1)
- CSF2 (colony stimulating factor 2)
- DCLK1 (doublecortin like kinase 1)
- DCN (decorin)
- DDX28 (DEAD-box helicase 28)
- DDX31 (DEAD-box helicase 31)
- DDX52 (DExD-box helicase 52)
- DHRS12 (dehydrogenase/reductase 12)
- DPM2 (dolichyl-phosphate mannosyltransferase subunit 2, regulatory)
- DSTNP2 (DSTN pseudogene 2)
- DYNC1LI1 (dynein cytoplasmic 1 light intermediate chain 1)
- DYRK1B (dual specificity tyrosine phosphorylation regulated kinase 1B)
- EDEM3 (ER degradation enhancing alpha-mannosidase like protein 3)
- ELAC2 (elaC ribonuclease Z 2)
- ELP4 (elongator acetyltransferase complex subunit 4)
- ENPP1 (ectonucleotide pyrophosphatase/phosphodiesterase 1)
- ESR1 (estrogen receptor 1)
- FRMD4A (FERM domain containing 4A)
- FTL (ferritin light chain)
- FUT1 (fucosyltransferase 1 (H blood group))
- GALNS (galactosamine (N-acetyl)-6-sulfatase)
- GAPDH (glyceraldehyde-3-phosphate dehydrogenase)
- GJB3 (gap junction protein beta 3)
- GNAI3 (G protein subunit alpha i3)
- GNLY (granulysin)
- GPR107 (G protein-coupled receptor 107)
- GRB10 (growth factor receptor bound protein 10)
- GSTT4 (glutathione S-transferase theta 4)
- GUCY1B1 (guanylate cyclase 1 soluble subunit beta 1)
- HACL2 (2-hydroxyacyl-CoA lyase 2)
- HCG26 (HLA complex group 26)
- HEBP1 (heme binding protein 1)
- HLA-DRA (major histocompatibility complex, class II, DR alpha)
- HLF (HLF transcription factor, PAR bZIP family member)
- HNF4G (hepatocyte nuclear factor 4 gamma)
- HUNK (hormonally up-regulated Neu-associated kinase)
- HUS1 (HUS1 checkpoint clamp component)
- HYMAI (hydatidiform mole associated and imprinted)
- IDH3A (isocitrate dehydrogenase (NAD(+)) 3 catalytic subunit alpha)
- IFT122 (intraflagellar transport 122)
- ITGA4 (integrin subunit alpha 4)
- ITGB4 (integrin subunit beta 4)
- IVNS1ABP (influenza virus NS1A binding protein)
- KAZN (kazrin, periplakin interacting protein)
- KBTBD11 (kelch repeat and BTB domain containing 11)
- KDM4A (lysine demethylase 4A)
- KRT31 (keratin 31)
- L1CAM (L1 cell adhesion molecule)
- LETM1 (leucine zipper and EF-hand containing transmembrane protein 1)
- LMO4 (LIM domain only 4)
- LOX (lysyl oxidase)
- LPIN1 (lipin 1)
- MPIG6B (megakaryocyte and platelet inhibitory receptor G6b)
- MRM1 (mitochondrial rRNA methyltransferase 1)
- MTA2 (metastasis associated 1 family member 2)
- NOP14-AS1 (NOP14 antisense RNA 1)
- NOS3 (nitric oxide synthase 3)
- NPR1 (natriuretic peptide receptor 1)
- NQO2 (N-ribosyldihydronicotinamide:quinone dehydrogenase 2)
- NSUN6 (NOP2/Sun RNA methyltransferase 6)
- P2RY14 (purinergic receptor P2Y14)
- P2RY2 (purinergic receptor P2Y2)
- PACSIN3 (protein kinase C and casein kinase substrate in neurons 3)
- PAGR1 (PAXIP1 associated glutamate rich protein 1)
- PGRMC1 (progesterone receptor membrane component 1)
- PHGDH (phosphoglycerate dehydrogenase)
- PKP3 (plakophilin 3)
- PLPBP (pyridoxal phosphate binding protein)
- PPAN (peter pan homolog)
- PRDX3 (peroxiredoxin 3)
- PRKAG2 (protein kinase AMP-activated non-catalytic subunit gamma 2)
- PSMA2 (proteasome 20S subunit alpha 2)
- PTGDR (prostaglandin D2 receptor)
- PUDP (pseudouridine 5'-phosphatase)
- RAB3GAP1 (RAB3 GTPase activating protein catalytic subunit 1)
- RAD50 (RAD50 double strand break repair protein)
- RBCK1 (RANBP2-type and C3HC4-type zinc finger containing 1)
- RER1 (retention in endoplasmic reticulum sorting receptor 1)
- SLC27A3 (solute carrier family 27 member 3)
- TAX1BP1 (Tax1 binding protein 1)
- TBC1D1 (TBC1 domain family member 1)
- TBC1D9B (TBC1 domain family member 9B)
- TCP10L3 (t-complex 10 like 3 (pseudogene))
- TM4SF1 (transmembrane 4 L six family member 1)
- TMEM230 (transmembrane protein 230)
- TNFRSF11B (TNF receptor superfamily member 11b)
- TRIM13 (tripartite motif containing 13)
- UBE2C (ubiquitin conjugating enzyme E2 C)
- UBQLN2 (ubiquilin 2)
- VWA7 (von Willebrand factor A domain containing 7)

Down-regulated or lower (231):
NELFB, ARID3B, CCDC121, ZNF79, SPAG7, FGFR2, GSTZ1, PRR5, EML3, BMAL1, RRN3, CX3CR1, CD36, INTS3, ZSCAN12, PRKAR1B, CD55, ALDH6A1, DHFR, HCN2, CCDC28B, DAXX, ASB1, ADO, FERMT2,
ETFB, SKIC2, CRB1, IFRD1, DLGAP5, ACSL5, PXN, AOAH, SGF29, ATP6V0C, CCNL2, XBP1, MAPKBP1, ERGIC3, YKT6, BAD, AP3S2, H1-1, STAT5B, ACTB, QTMAN, ZPBP, GPATCH3, COPB2, CLU,
GNA11, SMYD3, ASPH, DIMT1, EPAS1, N4BP2L2-IT2, HOOK1, CSGALNACT2, SPTAN1, CFAP410, CASP7, COBLL1, CHL1, GNG11, ATP5MJ, BLNK, MKNK1, B4GALT7, CAPNS1, LINC01558, COG7, AQP1, NOLC1, KNOP1, LHCGR,
ZSCAN16, BLOC1S1, ETF1, CDC42EP2, CTSB, MINDY1, CASKIN2, QTGAL, AGO1, PPARG, HMGB3P1, CENPC, NGRN, GUCY2C, DHRS2, CALB2, RITA1, ARPP19, HOXD11, ARID5B, GHITM, GOLPH3, CUL9, ARFIP2, PUF60,
GAD2, CAPRIN1, GABRP, PLPP1, ACVRL1, COL4A6, CALR, GPRASP3, CLCNKB, CIZ1, PUM2, CHRNG, STK25, MIA2, UTP25, CGREF1, ATF6, PKLR, COL10A1, SCARB1, DCAF7, ZC2HC1C, GDPD5, ZNHIT2, CSNK1A1,
CCT3, CACNB1, EDN1, PCM1, POU2F1, GABRR2, COL5A1, ARHGAP1, BLCAP, DEGS1, ADH5, ADK, CEP68, ARAP2, ALDH3B1, BACE2, APOOL, AKT3, CYP1A1, CARMIL1, LSR, CROCCP3, LAGE3, B3GALT1, ACTR5,
CLOCK, PDHX, CNOT4, DIP2A, COL16A1, RPL39L, LCOR, GFI1B, PHKB, ABCC8, EGR1, KAT6A, CRK, ZZEF1, ZNF783, ADAMTS2, ATXN7L1, ELP5, TJAP1, DEFB1, ADPRH, PSMC6, CRYGC, DUSP1, ETV5,
EIF2B3, AAK1, ATP5PB, HROB, ABLIM1, CES3, EGFR, BRAP, PMAIP1, DDR1, CRISP3, CASP10, COQ8A, SLITRK2, ZYX, DCK, TSLIG2, AGPAT4, ENSA, AURKA, ZNHIT6, FOXF1, ADCY2, SNHG20, C1RL,
LINC01565, HFE, DSP, GNL3L, GPAA1, ALX3, COMT, CPNE1, EVX1, ELK4, GATA2, CKLF, CREBBP, CHD3, CUEDC1, GTF2A1, NFX1, OXCT1, ARHGAP35, DNPH1, AKTIP, HESX1, ADAM2, CAMK2B, GTPBP4,
EID1, SMNDC1, ZNF10, ZNHIT3, ELAVL1, CDKN2AIP
